# AZD5363 GSE69893 mcf7:192

Organism: Homo sapiens
Source: Enrichr library MCF7 Perturbations from GEO
Set type: genes differentially expressed in MCF7 cells after a perturbation
Resource: http://www.ncbi.nlm.nih.gov/geo/

Up-regulated or higher (317):
ACAD11 ADAMTS19 ADIPOR2 ADNP2 AHCYL1 AKR1C3 ALCAM ALDH18A1 ALDH6A1 ALPP ANKIB1 ANKRD28 AOC4P APOD ARHGAP32 ARHGEF6 ARID4B ASAP1 ATOSA BAZ2B BBX BCAS1 BCAS3 BCL2L1 BICRAL
BIK BLZF1 BMPR2 BMS1P1 BOD1 BTG1 C18ORF21 C5orf15 CABLES1 CADM1 CAMSAP2 CCDC28A CCDC47 CCN2 CCNI CD47 CDK19 CEACAM6 CEP350 CERS6 CFAP74 CFLAR CHD8 CHD9 CITED2
CLEC2D CMBL CNOT11 CNST COA8 CPNE3 CREBRF CREG1 CSDE1 CSNK2A2 CTNND2 DCDC2 DDX17 DDX27 DDX6 DENND11 DENND4C DHRS3 DNAJB14 DTWD2 DUSP19 EBPL EFCAB14 EID2B EIF2A
EIF2AK2 EIF2AK4 EIF2D EIF3L EIF4A2 EP300 EPAS1 ERH FAR1 FCHO2 FKBP14 FZD3 GK5 GLUD1 GOLGA6L6 GOLPH3L HACD4 HAUS2 HELZ HELZ2 HES1 HILPDA HMGN4 HNRNPU HOOK1
HOXA5 HOXC13 HSD17B7 IFIH1 IFITM1 IFT25 IL13RA1 IL18 INTS13 ITPK1-AS1 ITPRIPL2 KDELR1 KDM3B KDM5B KIAA0319L KLF6 KLHL28 KRT18 LAMC1 LCOR LDOC1 LEPROT LIAS LIMCH1 LINC01018
LMOD3 LOC100128288 LOC100134868 LOC642852 LOC728024 LOC729603 LPP LRRC37BP1 LRRFIP1 LSM14A LTA4H LXN LYRM1 MAGT1 MAN2A1 MAP2K2 MAP2K5 MAP3K1 MARCHF6 MBD4 MED10 MED13L METTL2A MID1IP1 MIGA1
MIMS2 MKLN1 MKRN1 MNAT1 MSX2 NBPF9 NEDD4L NFIA NPDC1 NPNT NT5E NUBPL NUFIP2 OCIAD1 OSBPL8 PALS1 PARD6B PARP14 PCF11 PCGF2 PCM1 PCMTD1 PCYOX1 PDCD4 PDS5B
PEBP1 PGCKA1 PGRMC2 PHACTR2 PHIP PIGX PLEKHB2 POLB POLR1D PPDPF PPP1R2 PPP2R1A PREX1 PTEN RAB13 RAD21 RAMP2-AS1 RASEF RBM12B RHOBTB3 RHOQ RMND1 RN7SK RN7SL1 RNA18S5
RNA28S5 RNF19B RNU1-1 RNU1-28P RNU1-3 RNU4-1 RNU4-2 RNU4ATAC RNVU1-18 RNVU1-7 RNY3 ROCK1 ROCK2 RPAP2 RPL14 RPL21P28 RPL28 RPL7L1 RRAGD RSPRY1 RUNDC3B RYBP S100P SAFB2 SCARNA13
SCARNA14 SCARNA16 SCARNA18 SCARNA20 SCARNA22 SCARNA23 SCIN SERBP1 SERPINB1 SH3YL1 SIKE1 SLC25A36 SLC30A7 SLC38A1 SLC38A2 SLC71A3P SLIT2 SLX4IP SMAD3 SMIM14 SNAR-A1 SNHG8 SNORA12 SNORA79 SNORD13
SNORD3A SNORD3C SNORD3D SNORD46 SNRPD3 SP1 SPIN1 SRGAP1 SSTR2 STC2 STEEP1 STON1 SYNJ2BP TAF13 TAF15 TANC2 TAOK1 TDRD1 TENM3 TENT4B TGFBI TGFBRAP1 TIMM9 TLK1 TM7SF3
TM9SF3 TMEM106A TMEM106C TMEM263 TMEM267 TNPO3 TPM4 TRIM44 TRMT61B TTC27 TYW3 UBA1 UBE2H UBE2J1 UBXN2A UGCG UGDH USP33 USP49 USP8 VHL VPS41 XPO1 XRN1 ZCCHC7
ZKSCAN1 ZMAT3 ZNF12 ZNF148 ZNF223 ZNF281 ZNF486 ZNF564 ZNF573 ZNF581 ZNF669 ZNF69 ZNF738 ZNF791 ZNF91 ZRANB1 ZYG11B

Down-regulated or lower (283):
ABCB6 ACTG2 ACTL6A ACTN1 ACY1 AKR1B10 ALDH3B2 ANKRD33 ANLN APOBEC3B ARAF ARF3 ARHGAP27P1 ARHGEF19 ASCC2 ASCL2 ASF1B ASPM ATAD2 ATAD3A ATF5 ATP13A1 AURKB BCS1L BMP7
BOP1 C3orf52 C9orf152 CA4 CACNA1H CALML5 CBX4 CCL5 CCN5 CCNA2 CCNB2 CCND3 CD81 CDC20 CDC42SE1 CDC45 CDCA3 CDCA5 CDK1 CDKN3 CENPA CENPK CENPM CENPW CEP55
CFB CGNL1 CKS1B CKS2 CLCN7 CLDN3 CLDN4 CLDN7 COL16A1 CRABP2 CRELD2 CSRP1 CTSV CTXN1 CYP4B1 CYSRT1 DCAF4 DDIAS DLGAP5 DNAJA3 DNMT1 DPP3 E2F2 EBP EFHD1
EMC9 EPHB4 EPN1 ESPN EVI5L EVPL F11R FAAP100 FAM241B FANCG FANCI FASN FEN1 FTH1P3 FUBP3 GAL GALK1 GBP2 GINS2 GLO1 GMNN GPR137 GPSM2 GRAMD4 H4C12
H4C3 HACD1 HACL2 HECTD3 HES6 HJURP HMGXB3 HMMR HNRNPAB HPDL HPS3 HROB HSPA1B HSPE1 IMP4 INAFM1 INSYN1 INTS1 ISG20 JPT1 KCNK12 KIFC1 KIFC2 KISS1R KNSTRN
KPNA2 KREMEN2 KRT17 KRT7 KRT81 LIME1 LOC728323 LRRC26 LSM4 LZTR1 MAL2 MAP4K2 MAPK13 MCM10 MCM3 MCM6 MCM7 MELK MFGE8 NACA4P NAPRT NCAPG NCAPG2 NDC80 NKD2
NME1 NOTCH1 NR2C2AP NRSN2 NSMF NUSAP1 OASL OIP5 OPLAH PAFAH1B3 PAQR4 PARP10 PAXX PBK PDXP PEPD PFKL PGAM1 PHF5A PHGDH PLAAT4 PLCG1 PLK1 PLK4 PNPLA6
POC1A POLA2 POLE2 POLG PPIL1 PPP1R16A PRC1 PRMT1 PRODH PRSS8 PRXL2B PSMC4 PSMD14 PSME2 PTTG1 PTTG3P PYCARD RAB32 RAB40C RAD51AP1 RANBP1 RANGAP1 RASD1 RASL11B RASSF7
RBBP8NL RBM14 REEP6 RHBDF1 RNASEH2A RPL10A RPL29 RPS6KA4 RPS7 RPUSD1 RRM2 RTL8C RUSC1 S100A16 S100A4 S100A8 S100A9 S1PR3 SACK1D SAPCD2 SFN SIX5 SKA3 SLC16A3 SLC25A10
SLC2A6 SLC33A2 SLC43A2 SLC5A6 SLC66A2 SLC7A5 SMG5 SNORA70 SNORD16 SNORD36A SNORD80 SNORD96A SOX18 SPC24 SPHK2 SPOUT1 SRRT SRSF2 STMN3 SUV39H1 TACC3 TAGLN TFRC THEM6 TIMELESS
TK1 TM4SF1 TMED10 TMED9 TMEM141 TMEM147 TMEM51 TNFRSF11B TNFRSF12A TOMM40 TOMM5 TOP2A TRIM47 TRIP13 TROAP TRPM4 TTK TUBA1A TUBA1B TUBA1C TUBB3 TUBB4B TYMS UBE2C UBE2T
UHRF1 UPK1A UPK2 VGF WDR1 WDR45B ZBTB42 ZPR1

Study: GSE69893
